Gene Expression Brafv600E Thyrocyte GSE81144 1
Homo sapiens, Enrichr library RNAseq Automatic GEO Signatures Human

Study: GSE81144
Set type: genes differentially expressed between conditions of a GEO RNA-seq study

Up-regulated or higher (250):
AADACP1, ABCB4, AC007325.2, ADAM19, ADAMTS14, ADGRE5, ADGRL4, AHI1, AKAP6, AMACR, ANTXR2, APOA1, ARHGAP22, ARHGEF4, ARL2-SNX15, ARL4C, ASCL1, ATP12A, B3GALNT1, BAALC, BCL6B, BRAF, BRINP2, C12orf56, CA10,
CALCRL, CAMK2N1, CAPRIN2, CCL2, CCNA1, CD34, CD40, CD44, CD69, CD82, CDCP1, CDK5R2, CDYL2, CEMIP2, CFAP54, CHGA, CHGB, CHRNA1, CHRNA9, CHST1, CHST2, CNIH3, CORO2B, CPA6, CREG2,
CRIP1, CRYM, CTSS, CXCL12, CXCR4, CYB5R2, CYSTM1, DDIT4L, DHRS9, DIRAS2, DIRAS3, DOCK6, DPF3, DPP4, DPYSL3, DRC10, DUSP4, DUSP5, DUSP6, ECE1, EDNRA, EFHD2, EMP1, ENC1, ENOX1,
ENTPD3, EPHA7, ERICH3, F11R, FABP5, FAM174B, FAM3C2P, FAT2, FER1L6, FNDC4, FP325317.1, FRMD5, FST, FURIN, FZD8, GAL, GAP43, GLDC, GPAT3, GPR141, GPR153, GPR55, GPRC5B, GPX3, HDAC1,
HEY1, HHEX, HMCN2, HS6ST2, IL1A, IL1B, IL4I1, INSC, ISG20, ITGA6, ITM2C, ITPKB, JAG1, KCNF1, KCNK12, KCNN4, KDR, KHDRBS3, LAMC2, LARGE1, LGR5, LGSN, LIPG, LRAT, LRATD1,
MAFF, MAML3, MAMLD1, MAOB, MAP4K4, MAPK13, MARCKSL1, MAST4, MDGA1, MECOM, MED12L, MEGF10, MFSD2A, MGLL, MMP10, MMP3, MREG, MT1A, MTNR1B, MYEOV, NDP, NDRG1, NEK10, NELL2, NGEF,
NHSL2, NPAS2, NPTXR, NRP2, NT5E, NTNG1, NTRK2, ODC1, PANX1, PARM1, PCDH9, PCDHAC1, PCDHGA12, PEDS1-UBE2V1, PGPEP1, PHLDA1, PI3, PITPNC1, PLAT, PLAU, PLEKHG5, PNP, PORCN, PPP1R16B, PRKCH,
PRSS22, PTHLH, PTPN22, PTPRU, PWWP3B, RAB3D, RALA, RASD1, RASL11A, RASSF2, RASSF4, RBP1, RGMB, RNF152, RNF2P1, RP11-114H23.3, RP11-47I22.4, RP11-574E24.3, RP11-680E19.2, RUBCNL, SCEL, SEC14L2, SELP, SEMA3G, SEMA4D,
SEMA6A, SERPINA1, SERPINI1, SERTM1, SHC4, SHE, SLC16A9, SLC20A1, SLITRK6, SNCB, SOX13, SOX17, SPINT1, SPOCD1, SPRED3, SPRY2, SPRY4, SPTSSB, ST8SIA2, ST8SIA4, STARD8, STEAP1, STMN2, SVIL, TAGLN3,
TBX21, TGM2, THEMIS2, TIE1, TIGIT, TMEM132A, TMEM132E, TMEM158, TMEM35A, TMEM51, TMPRSS11D, TMPRSS2, TNFRSF10A, TNR, TRPM8, TSC22D1, TUBB3, TXLNB, VAV3, VCAM1, WLS, XDH, ZNF80, ZPLD1, ZPR1

Down-regulated or lower (250):
ADAMTS15, ADAMTS5, ADGRD1, ADM2, AJAP1, AJUBA, ALDH1L2, ALDH3B1, AMIGO2, AMOTL2, APBB2, ARHGAP6, ASNS, ATF3, ATOH8, ATP10A, ATP1B1, AVPI1, AXL, BABAM2, BAG2, BCAM, BCAT1, BDNF, BEND7,
C1QTNF5, C22orf23, CAMK2B, CAND2, CAP2, CBS, CCDC85C, CCNB1IP1, CD70, CDC42EP1, CDC42EP3, CEACAM19, CEBPG, CHAC1, CITED2, CLDN11, CLDN22, CLTCL1, CMKLR2, CMTM4, CNTN4, COL4A3, COL4A4, COMP, CREG1,
CRIM1, CUX2, CXXC5, CYP1B1, CYP24A1, CYP2U1, CYRIA, CYTL1, DCAF17, DDIT4, DDR2, DENND5B, DEPTOR, DGKD, DGKI, DLC1, DLG1, DMD, DMRT3, DNAJB4, DOK7, DYSF, EIF4EBP1, ELOVL7, ENAH,
EPAS1, EPB41L3, EPS8L2, F2RL2, FAT3, FAT4, FCGBP, FHL1, FHL2, FIGN, FNDC1, FOSL2, FRY, FTL, G6PD, GABRA5, GALNT3, GFRA1, GFRA2, GLIS2, GLRB, GLS, GOLM1, GPR27, GPT2,
GPX7, GSE1, HACD1, HSPB2-C11orf52, IARS1, ID3, IL15, IRS2, ITIH3, JADE1, JDP2, KAZN, KCNH1, KCNK15, KCNT2, KCTD15, KCTD16, KIFC3, KLF10, KLF11, KRT4, KRT80, KRT81, LACTB2, LATS2,
LAYN, LHFPL6, LOX, LRRC75A, LUM, MAP7D3, MATN2, MBNL2, MCAM, ME1, MEST, METAP1D, MGST1, MITF, MTARC2, MTHFD2, MTSS2, MYBL1, MYC, MYL4, MYO5C, NALCN, NAP1L3, NGF, NKAIN2,
NNMT, NOP53, NPIPB3, NPNT, NTN4, NUPR1, OCLN, OR2W3, PALLD, PALM2AKAP2, PAPPA2, PARD3B, PAWR, PCK2, PDCD4, PDE10A, PHGDH, PHLDB2, PIK3R1, PKHD1L1, PLCB4, PLEKHG4, PNMA2, PPARGC1A, PPP1R14C,
PRICKLE1, PROS1, PSAT1, PTPRM, PTPRQ, PXDC1, PXK, PYCR1, PYURF, RALGPS2, RAP1GAP, RASL10B, RCAN1, RELN, RHOD, RIOX2, RNF144B, ROR1, RP11-1280N14.3, RP11-403F21.4, RP11-466H18.1, RPL26, RPL32, RPS12, RPS23,
RPS6KA2, SAMD12, SCML2, SCRN1, SEMA3E, SERAC1, SERTAD4, SGCG, SH2D4A, SHISA9, SHMT2, SHROOM2, SLC1A4, SLC1A5, SLC2A10, SLC3A2, SLC40A1, SLC48A1, SLC7A1, SLC7A4, SLC7A5, SLC7A6, SMIM43, SNHG32, SSX1,
STC2, STON2, STXBP6, SUSD3, SYNE1, SYTL1, TAGAP, TECRP1, TGFB2, THBS1, THRB, TMEM178B, TNFSF9, TNNC1, TRAM1, TRMT9B, TSC22D3, TSEN15, TTC39C, UAP1, UCK2, ZBED3, ZFYVE9, ZNF319, ZNF853
